# Zileuton_HepG2/C3A

Organism: Homo sapiens
Source: Harmonizome dataset Tahoe Therapeutics Tahoe 100M Perturbation Atlas
Set type: drug perturbation
Association: gene-drug perturbation associations by differential expression of gene following drug perturbation
Measurement: gene expression by RNA-seq

Zileuton perturbation in HepG2/C3A cell line (Tahoe Therapeutics)

Increased expression (100):
- VCL (vinculin)
- SPTBN1 (spectrin beta, non-erythrocytic 1)
- SAMD4A (sterile alpha motif domain containing 4A)
- EPS8 (EGFR pathway substrate 8, signaling adaptor)
- ARHGAP9 (Rho GTPase activating protein 9)
- PLCB1 (phospholipase C beta 1)
- FN1 (fibronectin 1)
- AKAP12 (A-kinase anchoring protein 12)
- DLC1 (DLC1 Rho GTPase activating protein)
- NRIP1 (nuclear receptor interacting protein 1)
- ERRFI1 (ERBB receptor feedback inhibitor 1)
- ASPH (aspartate beta-hydroxylase)
- GPAM (glycerol-3-phosphate acyltransferase, mitochondrial)
- ATXN1 (ataxin 1)
- GBE1 (1,4-alpha-glucan branching enzyme 1)
- PDLIM5 (PDZ and LIM domain 5)
- INTS6 (integrator complex subunit 6)
- HIVEP2 (HIVEP zinc finger 2)
- FOXO1 (forkhead box O1)
- FAT1 (FAT atypical cadherin 1)
- DST (dystonin)
- SMAD3 (SMAD family member 3)
- RPL4 (ribosomal protein L4)
- MYO1E (myosin IE)
- JAG1 (jagged canonical Notch ligand 1)
- ABTB2 (ankyrin repeat and BTB domain containing 2)
- VMP1 (vacuole membrane protein 1)
- UGDH (UDP-glucose 6-dehydrogenase)
- DNAJB1 (DnaJ heat shock protein family (Hsp40) member B1)
- PAWR (pro-apoptotic WT1 regulator)
- SLC20A2 (solute carrier family 20 member 2)
- CRIM1 (cysteine rich transmembrane BMP regulator 1)
- DTNA (dystrobrevin alpha)
- USP53 (ubiquitin specific peptidase 53)
- MYO5B (myosin VB)
- MARCHF3 (membrane associated ring-CH-type finger 3)
- ZFAND3 (zinc finger AN1-type containing 3)
- FILIP1L (filamin A interacting protein 1 like)
- CPEB4 (cytoplasmic polyadenylation element binding protein 4)
- AGAP1 (ArfGAP with GTPase domain, ankyrin repeat and PH domain 1)
- ERN1 (endoplasmic reticulum to nucleus signaling 1)
- NPAS2 (neuronal PAS domain protein 2)
- EEF1A1 (eukaryotic translation elongation factor 1 alpha 1)
- PPARD (peroxisome proliferator activated receptor delta)
- SORL1 (sortilin related receptor 1)
- PTPRN2 (protein tyrosine phosphatase receptor type N2)
- ITGAV (integrin subunit alpha V)
- MACF1 (microtubule actin crosslinking factor 1)
- EPC2 (enhancer of polycomb 2)
- MYO6 (myosin VI)
- MRTFA (myocardin related transcription factor A)
- ATF7IP2 (activating transcription factor 7 interacting protein 2)
- NFAT5 (nuclear factor of activated T cells 5)
- SH3RF1 (SH3 domain containing ring finger 1)
- PUM2 (pumilio RNA binding family member 2)
- NUP98 (nucleoporin 98 and 96 precursor)
- USP47 (ubiquitin specific peptidase 47)
- CTNND1 (catenin delta 1)
- ELOF1 (elongation factor 1)
- ITGB1 (integrin subunit beta 1)
- RRAS2 (RAS related 2)
- PTP4A1 (protein tyrosine phosphatase 4A1)
- NEDD4L (NEDD4 like E3 ubiquitin protein ligase)
- CHIC2 (cysteine rich hydrophobic domain 2)
- SPSB1 (splA/ryanodine receptor domain and SOCS box containing 1)
- RAB10 (RAB10, member RAS oncogene family)
- GRB10 (growth factor receptor bound protein 10)
- RUNX1 (RUNX family transcription factor 1)
- PCGF5 (polycomb group ring finger 5)
- IGFBP3 (insulin like growth factor binding protein 3)
- LIMS1 (LIM zinc finger domain containing 1)
- MDM2 (MDM2 proto-oncogene)
- KDM4B (lysine demethylase 4B)
- ZFC3H1 (zinc finger C3H1-type containing)
- FAM107B (family with sequence similarity 107 member B)
- ZHX2 (zinc fingers and homeoboxes 2)
- PTPRM (protein tyrosine phosphatase receptor type M)
- PALLD (palladin, cytoskeletal associated protein)
- JAK1 (Janus kinase 1)
- BCL2L1 (BCL2 like 1)
- PCCA (propionyl-CoA carboxylase subunit alpha)
- FOXP1 (forkhead box P1)
- ABI1 (abl interactor 1)
- SH3BGRL2 (SH3 domain binding glutamate rich protein like 2)
- HNMT (histamine N-methyltransferase)
- PPP1R13B (protein phosphatase 1 regulatory subunit 13B)
- TNS1 (tensin 1)
- MEMO1 (mediator of cell motility 1)
- PSME4 (proteasome activator subunit 4)
- RALY (RALY heterogeneous nuclear ribonucleoprotein)
- KIF1B (kinesin family member 1B)
- NUMB (NUMB endocytic adaptor protein)
- AHR (aryl hydrocarbon receptor)
- SPIRE1 (spire type actin nucleation factor 1)
- LUZP1 (leucine zipper protein 1)
- NKD1 (NKD inhibitor of Wnt signaling pathway 1)
- PICALM (phosphatidylinositol binding clathrin assembly protein)
- IST1 (IST1 factor associated with ESCRT-III)
- TNFRSF21 (TNF receptor superfamily member 21)
- JMJD1C (jumonji domain containing 1C)

Decreased expression (100):
SERPINA1, SERPINE1, MT2A, SERPINA3, IGF2, RPS6, GAPDH, FBF1, PABPC1, TPT1, TIMP1, FTL, HSP90AB1, ENO1, GPC3, MARCKS, CCL20, DDIT4, RPLP0, RPL11, C3, RPLP1, HSP90B1, RPS8, IGFBP1,
APOA2, HSP90AA1, RPS19, TMSB10, ITPR2, HSPD1, RPS12, P4HA1, RACK1, PNRC1, RPL12, CPE, PCBP2, PEG3, AHSG, APOA1, HMGA1, ZMYND8, ATP1B1, NUCKS1, SCD, RPL32, RPL26, KLF6, APOE,
S100A9, P4HB, LOC112694756, RPL27A, RPS3, TFPI, MT1X, SDC4, RPL34, RPL8, PERP, RPS14, RPLP2, ARL6IP1, RPS5, RPL37A, RBM25, GOLGA4, ROCK2, PTMA, AMBP, RPS24, TAX1BP1, KTN1, RPL23,
LYZ, UBE2D2, UBC, PDIA3, SOS1, RRBP1, GNAS, LDHA, RPL35A, KPNB1, JUN, TF, ACSL4, FAM162A, RPS23, ZBTB20, TM4SF1, IER3, RPL19, RNF19A, BIRC3, WDR45B, TMBIM6, RPL17-C18orf32, ATP1A4
